amiprilose-3000
Homo sapiens, Harmonizome dataset CMAP Signatures of Differentially Expressed Genes for Small Molecules

Set type: small molecule perturbation
Association: gene-small molecule associations by differential expression of gene following small molecule perturbation
Measurement: gene expression by microarray

Increased expression (98):
- ABAT (4-aminobutyrate aminotransferase)
- AIPL1 (AIP like 1 HSP90 co-chaperone)
- AKT2 (AKT serine/threonine kinase 2)
- APOA1 (apolipoprotein A1)
- ARHGEF38 (Rho guanine nucleotide exchange factor 38)
- ARTN (artemin)
- ATP13A2 (ATPase cation transporting 13A2)
- ATXN3L (ataxin 3 like)
- AVPR1A (arginine vasopressin receptor 1A)
- BEND5 (BEN domain containing 5)
- BRF1 (BRF1 general transcription factor IIIB subunit)
- CAV1 (caveolin 1)
- CCDC40 (coiled-coil domain 40 molecular ruler complex subunit)
- CD300C (CD300c molecule)
- CDA (cytidine deaminase)
- CEACAM21 (CEA cell adhesion molecule 21)
- CEP112 (centrosomal protein 112)
- DGCR8 (DGCR8 microprocessor complex subunit)
- DNAI2 (dynein axonemal intermediate chain 2)
- DOP1B (DOP1 leucine zipper like protein B)
- DPEP2 (dipeptidase 2)
- DSC3 (desmocollin 3)
- EDDM3A (epididymal protein 3A)
- EFNA4 (ephrin A4)
- EHMT1 (euchromatic histone lysine methyltransferase 1)
- ENTREP2 (endosomal transmembrane epsin interactor 2)
- EPHB1 (EPH receptor B1)
- FABP6 (fatty acid binding protein 6)
- FAM215A (family with sequence similarity 215 member A)
- FBN1 (fibrillin 1)
- FMO5 (flavin containing dimethylaniline monoxygenase 5)
- GLP1R (glucagon like peptide 1 receptor)
- GNB1L (G protein subunit beta 1 like)
- GPR20 (G protein-coupled receptor 20)
- GRHL2 (grainyhead like transcription factor 2)
- HTR1F (5-hydroxytryptamine receptor 1F)
- INPP5K (inositol polyphosphate-5-phosphatase K)
- ITGB8 (integrin subunit beta 8)
- ITPR2 (inositol 1,4,5-trisphosphate receptor type 2)
- KLC2 (kinesin light chain 2)
- KLF5 (KLF transcription factor 5)
- LHPP (phospholysine phosphohistidine inorganic pyrophosphate phosphatase)
- LIMD2 (LIM domain containing 2)
- LRP1 (LDL receptor related protein 1)
- LY6G6C (lymphocyte antigen 6 family member G6C)
- MECOM (MDS1 and EVI1 complex locus)
- MED14 (mediator complex subunit 14)
- MMP16 (matrix metallopeptidase 16)
- MS4A4A (membrane spanning 4-domains A4A)
- MYCN (MYCN proto-oncogene, bHLH transcription factor)
- MYH11 (myosin heavy chain 11)
- MYRF (myelin regulatory factor)
- NBR2 (neighbor of BRCA1 lncRNA 2)
- NCOR2 (nuclear receptor corepressor 2)
- NF2 (NF2, moesin-ezrin-radixin like (MERLIN) tumor suppressor)
- NMT1 (N-myristoyltransferase 1)
- NRG2 (neuregulin 2)
- NSFL1C (NSFL1 cofactor)
- NTN1 (netrin 1)
- NTRK3 (neurotrophic receptor tyrosine kinase 3)
- OPLAH (5-oxoprolinase, ATP-hydrolysing)
- OR7E47P (olfactory receptor family 7 subfamily E member 47 pseudogene)
- PAIP2B (poly(A) binding protein interacting protein 2B)
- PAX2 (paired box 2)
- PCSK6 (proprotein convertase subtilisin/kexin type 6)
- PEG10 (paternally expressed 10)
- PLCE1 (phospholipase C epsilon 1)
- PNMA8A (PNMA family member 8A)
- PODXL2 (podocalyxin like 2)
- PYCR3 (pyrroline-5-carboxylate reductase 3)
- RAB11B (RAB11B, member RAS oncogene family)
- RCE1 (Ras converting CAAX endopeptidase 1)
- REM1 (RRAD and GEM like GTPase 1)
- RIMS1 (regulating synaptic membrane exocytosis 1)
- RNF122 (ring finger protein 122)
- ROR1 (ROR family WNT receptor 1)
- RPL7 (ribosomal protein L7)
- RS1 (retinoschisin 1)
- SCIN (scinderin)
- SELL (selectin L)
- SH3TC1 (SH3 domain and tetratricopeptide repeats 1)
- SLC5A2 (solute carrier family 5 member 2)
- STS (steroid sulfatase)
- SUSD5 (sushi domain containing 5)
- TBX5 (T-box transcription factor 5)
- TEAD3 (TEA domain transcription factor 3)
- TEX13A (testis expressed 13A)
- THBD (thrombomodulin)
- TMEM144 (transmembrane protein 144)
- TMEM242 (transmembrane protein 242)
- TNP2 (transition protein 2)
- TPM2 (tropomyosin 2)
- TUBA4B (tubulin alpha 4b)
- UNC93A (unc-93 homolog A)
- VCX2 (variable charge X-linked 2)
- VPS16 (VPS16 core subunit of CORVET and HOPS complexes)
- WIPI2 (WD repeat domain, phosphoinositide interacting 2)
- ZFTRAF1 (zinc finger TRAF-type and ring finger containing 1)

Decreased expression (95):
- TPSB2 (tryptase beta 2)
- SMR3B (submaxillary gland androgen regulated protein 3B)
- HPR (haptoglobin-related protein)
- MAP6D1 (MAP6 domain containing 1)
- PCDH12 (protocadherin 12)
- PPP1R2C (PPP1R2 family member C)
- PDK4 (pyruvate dehydrogenase kinase 4)
- VHL (von Hippel-Lindau tumor suppressor)
- BTBD18 (BTB domain containing 18)
- ZFHX3 (zinc finger homeobox 3)
- ALDOAP2 (ALDOA pseudogene 2)
- PLA2G3 (phospholipase A2 group III)
- TRMT9B (tRNA methyltransferase 9B (putative))
- ICAM4 (intercellular adhesion molecule 4 (Landsteiner-Wiener blood group))
- SLC10A3 (solute carrier family 10 member 3)
- DCAF17 (DDB1 and CUL4 associated factor 17)
- SLC16A4 (solute carrier family 16 member 4)
- PEX13 (peroxisomal biogenesis factor 13)
- ZNF747 (zinc finger protein 747)
- GABRP (gamma-aminobutyric acid type A receptor subunit pi)
- TIMP2 (TIMP metallopeptidase inhibitor 2)
- C1orf159 (chromosome 1 open reading frame 159)
- IFIT1 (interferon induced protein with tetratricopeptide repeats 1)
- VEGFB (vascular endothelial growth factor B)
- CBLIF (cobalamin binding intrinsic factor)
- CRELD1 (CRELD disulfide isomerase 1)
- GABRA4 (gamma-aminobutyric acid type A receptor subunit alpha4)
- GID4 (GID complex subunit 4 homolog)
- ANXA2P3 (annexin A2 pseudogene 3)
- GRPR (gastrin releasing peptide receptor)
- AAAS (aladin WD repeat nucleoporin)
- GTF2F2 (general transcription factor IIF subunit 2)
- FBXL7 (F-box and leucine rich repeat protein 7)
- ACTR8 (actin related protein 8)
- KIAA0319L (KIAA0319 like)
- IFT140 (intraflagellar transport 140)
- GPR3 (G protein-coupled receptor 3)
- MRAS (muscle RAS oncogene homolog)
- RAB17 (RAB17, member RAS oncogene family)
- SH3GLB2 (SH3 domain containing GRB2 like, endophilin B2)
- NCS1 (neuronal calcium sensor 1)
- PDE7B (phosphodiesterase 7B)
- IFT54 (intraflagellar transport 54)
- H1-6 (H1.6 linker histone, cluster member)
- VPREB1 (V-set pre-B cell surrogate light chain 1)
- ABL2 (ABL proto-oncogene 2, non-receptor tyrosine kinase)
- NUDT2 (nudix hydrolase 2)
- OCA2 (OCA2 melanosomal transmembrane protein)
- COPG2IT1 (COPG2 imprinted transcript 1)
- CDHR2 (cadherin related family member 2)
- MTSS2 (MTSS I-BAR domain containing 2)
- SCN5A (sodium voltage-gated channel alpha subunit 5)
- BTBD8 (BTB domain containing 8)
- ASAP1-IT1 (ASAP1 intronic transcript 1)
- NSUN6 (NOP2/Sun RNA methyltransferase 6)
- FHL3 (four and a half LIM domains 3)
- SPATA1 (spermatogenesis associated 1)
- SIGLEC15 (sialic acid binding Ig like lectin 15)
- SCRT1 (scratch family transcriptional repressor 1)
- PRSS53 (serine protease 53)
- FAM53B (family with sequence similarity 53 member B)
- GNRH1 (gonadotropin releasing hormone 1)
- TRIM36 (tripartite motif containing 36)
- RAC3 (Rac family small GTPase 3)
- OCLN (occludin)
- PLEKHG6 (pleckstrin homology and RhoGEF domain containing G6)
- LRRC20 (leucine rich repeat containing 20)
- PBOV1 (prostate and breast cancer overexpressed 1)
- ZNF428 (zinc finger protein 428)
- HOXC10 (homeobox C10)
- SFRP5 (secreted frizzled related protein 5)
- CEP15 (centrosomal protein 15)
- H3C8 (H3 clustered histone 8)
- CXCL2 (C-X-C motif chemokine ligand 2)
- RBM12B-AS1 (RBM12B antisense RNA 1)
- TMEM209 (transmembrane protein 209)
- MMP9 (matrix metallopeptidase 9)
- HOXB9 (homeobox B9)
- SLC68A1 (solute carrier family 68 member 1)
- ARG1 (arginase 1)
- JPH3 (junctophilin 3)
- PYGB (glycogen phosphorylase B)
- KDM5C (lysine demethylase 5C)
- HOXA2 (homeobox A2)
- ZNF749 (zinc finger protein 749)
- CLCN5 (Cl-/H+ antiporter 5)
- PCBP4 (poly(rC) binding protein 4)
- DFFB (DNA fragmentation factor subunit beta)
- RAP1GAP2 (RAP1 GTPase activating protein 2)
- TCHH (trichohyalin)
- SKA1 (spindle and kinetochore associated complex subunit 1)
- CCDC106 (coiled-coil domain containing 106)
- SLC16A6 (solute carrier family 16 member 6)
- SLC2A6 (solute carrier family 2 member 6)
- FAM13C (family with sequence similarity 13 member C)
